BRD-K25737009_-666_NCIH1694_6.0_h_40.0_um
Homo sapiens, Harmonizome dataset LINCS L1000 CMAP Signatures of Differentially Expressed Genes for Small Molecules

Set type: small molecule perturbation
Association: gene-small molecule associations by differential expression of gene following small molecule perturbation
Measurement: gene expression by L1000 assay

Increased expression (62):
1060P11.3, ALCAM, AMIGO2, ARMCX3, ASNS, ATF3, CA2, CDH1, CEMIP, CHAC1, CIAO3, CLIC2, COL15A1, CTSG, DDIT4, EREG, GBP2, GOLGA8A, GREM1, GSTM3, H2BC8, HAPLN1, HBB, IL6, KRT20,
LOX, MAP7, MARS1, MMP12, MXRA5, NPR3, NRIP1, NTRK2, PCK2, PHACTR2, PIP5K1B, PLOD2, RAB25, RCAN1, RGS1, S100A14, S100A7, SATB2, SH3YL1, SLC1A4, SLC39A14, SLC7A1, SLC7A11, SPINT1, SRGN,
STAR, STC2, SULF1, TARS1, TCL1B, TFF1, TFF3, TNFRSF11B, TRIB3, TSC22D3, TXNIP, XBP1

Decreased expression (67):
- GSTP1 (glutathione S-transferase pi 1)
- PLBD1 (phospholipase B domain containing 1)
- SLC6A15 (solute carrier family 6 member 15)
- CANT1 (calcium activated nucleotidase 1)
- CYP4B1 (cytochrome P450 family 4 subfamily B member 1)
- STUB1 (STIP1 homology and U-box containing protein 1)
- IFI44L (interferon induced protein 44 like)
- UGDH (UDP-glucose 6-dehydrogenase)
- KCNMA1 (potassium calcium-activated channel subfamily M alpha 1)
- BCHE (butyrylcholinesterase)
- SORL1 (sortilin related receptor 1)
- CHRDL1 (chordin like 1)
- RTN1 (reticulon 1)
- IGHM (immunoglobulin heavy constant mu)
- HMGN3 (high mobility group nucleosomal binding domain 3)
- TRIB2 (tribbles pseudokinase 2)
- GPX3 (glutathione peroxidase 3)
- TSPAN7 (tetraspanin 7)
- CEBPZ (CCAAT enhancer binding protein zeta)
- C7 (complement C7)
- TARBP1 (tRNA guanosine 2 -O-methyltransferase TARBP1)
- PLN (phospholamban)
- BAG5 (BAG cochaperone 5)
- CDC42EP3 (CDC42 effector protein 3)
- ZNF423 (zinc finger protein 423)
- PEG10 (paternally expressed 10)
- NREP (neuronal regeneration related protein)
- PPP1R3C (protein phosphatase 1 regulatory subunit 3C)
- RAI14 (retinoic acid induced 14)
- WT1 (WT1 transcription factor)
- KCTD12 (potassium channel tetramerization domain containing 12)
- IL13RA2 (interleukin 13 receptor subunit alpha 2)
- H2BC5 (H2B clustered histone 5)
- ALOX5AP (arachidonate 5-lipoxygenase activating protein)
- PTGS1 (prostaglandin-endoperoxide synthase 1)
- NUP85 (nucleoporin 85)
- GNLY (granulysin)
- MSLN (mesothelin)
- RAB11FIP2 (RAB11 family interacting protein 2)
- CELF2 (CUGBP Elav-like family member 2)
- EIF5A (eukaryotic translation initiation factor 5A)
- PUF60 (poly(U) binding splicing factor 60)
- EEF1D (eukaryotic translation elongation factor 1 delta)
- PCOLCE2 (procollagen C-endopeptidase enhancer 2)
- COPS7A (COP9 signalosome subunit 7A)
- SPRY2 (sprouty RTK signaling antagonist 2)
- TMEM158 (transmembrane protein 158)
- LPCAT1 (lysophosphatidylcholine acyltransferase 1)
- SNCA (synuclein alpha)
- CDK19 (cyclin dependent kinase 19)
- PSMD3 (proteasome 26S subunit, non-ATPase 3)
- PDLIM4 (PDZ and LIM domain 4)
- DES (desmin)
- ZCCHC24 (zinc finger CCHC-type containing 24)
- RRS1 (regulator of ribosome synthesis 1)
- CERK (ceramide kinase)
- LAP3 (leucine aminopeptidase 3)
- CALM1 (calmodulin 1)
- SVIL (supervillin)
- LGALS1 (galectin 1)
- NR2F1 (nuclear receptor subfamily 2 group F member 1)
- MTA1 (metastasis associated 1)
- SRPX (sushi repeat containing protein X-linked)
- JPT1 (Jupiter microtubule associated homolog 1)
- TBC1D31 (TBC1 domain family member 31)
- ISOC1 (isochorismatase domain containing 1)
- KLRK1 (killer cell lectin like receptor K1)
